Set: Dorzolamide (hydrochloride)_CFPAC-1
Species: Homo sapiens
Database: Harmonizome dataset Tahoe Therapeutics Tahoe 100M Perturbation Atlas
Description: Dorzolamide (hydrochloride) perturbation in CFPAC-1 cell line (Tahoe Therapeutics)
Set type: drug perturbation
Association: gene-drug perturbation associations by differential expression of gene following drug perturbation
Measurement: gene expression by RNA-seq

Increased expression (100):
ERO1A, EIF1, HSP90AB1, NAMPT, MT2A, MT1X, HSP90B1, RBM39, RPL4, FAM13A, AKAP12, HIF1A, TMSB4X, SPAG9, TSC22D2, RBPJ, NPM1, SPTBN1, OGA, NPEPPS, HLA-A, FHIP1A, ELL2, PRRC2C, CCNY,
ENO1, HNRNPA1, TXNRD1, TOP1, PABPC1, LOC112694756, PLAUR, HSP90AA1, FNBP1L, BNIP3, VIM, FAM162A, PFKFB3, PPP1R15A, KDM3A, CALR, EZR, RAB6A, MATR3, TPM3, ABI1, HILPDA, KMT2E, WDR45B, ACBD3,
BIRC3, PJA2, NUP58, RPS2, RSRC2, BHLHE40, INSIG2, LUC7L3, BRD2, SNAPC1, RLF, GOLGA4, USP3, YBX1, HSPD1, ITGB1, EIF4H, ERRFI1, RBM25, EGLN1, ESYT2, TMEM51, RNF149, ZNF292, CCNL1,
RAP2B, VEZT, CALM1, PNN, SEMA4B, SEMA7A, TFG, ATP1B1, ACTG1, CTNND1, NFKB1, HNRNPDL, DHX15, UBA6, APLP2, ARL5B, PABPN1, CXCL8, TNFRSF10D, HMGB2, DDIT4, CLIP4, TRA2A, RIOK3, TOP2A

Decreased expression (100):
- SAMD4A (sterile alpha motif domain containing 4A)
- MMP7 (matrix metallopeptidase 7)
- SYNE2 (spectrin repeat containing nuclear envelope protein 2)
- EFNA5 (ephrin A5)
- IGFBP3 (insulin like growth factor binding protein 3)
- MAML2 (mastermind like transcriptional coactivator 2)
- CD55 (CD55 molecule (Cromer blood group))
- CP (ceruloplasmin)
- ZSWIM6 (zinc finger SWIM-type containing 6)
- PITPNC1 (phosphatidylinositol transfer protein cytoplasmic 1)
- ALCAM (activated leukocyte cell adhesion molecule)
- FNDC3B (fibronectin type III domain containing 3B)
- RNF213 (ring finger protein 213)
- RAD51B (RAD51 paralog B)
- ARHGAP26 (Rho GTPase activating protein 26)
- TMSB10 (thymosin beta 10)
- LPP (LIM domain containing preferred translocation partner in lipoma)
- LAMB3 (laminin subunit beta 3)
- LMO7 (LIM domain 7)
- ANXA2 (annexin A2)
- RASAL2 (RAS protein activator like 2)
- NRG3 (neuregulin 3)
- PRKCA (protein kinase C alpha)
- AHNAK (AHNAK nucleoprotein)
- DCBLD2 (discoidin, CUB and LCCL domain containing 2)
- INPP4B (inositol polyphosphate-4-phosphatase type II B)
- PARD3 (par-3 family cell polarity regulator)
- EHBP1 (EH domain binding protein 1)
- TANC2 (tetratricopeptide repeat, ankyrin repeat and coiled-coil containing 2)
- EXT1 (exostosin glycosyltransferase 1)
- DST (dystonin)
- NABP1 (nucleic acid binding protein 1)
- CDK6 (cyclin dependent kinase 6)
- TJP1 (tight junction protein 1)
- HLA-B (major histocompatibility complex, class I, B)
- APOL1 (apolipoprotein L1)
- MX1 (MX dynamin like GTPase 1)
- LAMC2 (laminin subunit gamma 2)
- GNB1 (G protein subunit beta 1)
- F3 (coagulation factor III, tissue factor)
- NCKAP5 (NCK associated protein 5)
- PARP14 (poly(ADP-ribose) polymerase family member 14)
- AGAP1 (ArfGAP with GTPase domain, ankyrin repeat and PH domain 1)
- ABL2 (ABL proto-oncogene 2, non-receptor tyrosine kinase)
- DDX60L (DExD/H-box 60 like)
- HERC4 (HECT and RLD domain containing E3 ubiquitin protein ligase 4)
- RUNX1 (RUNX family transcription factor 1)
- ZBTB20 (zinc finger and BTB domain containing 20)
- PDE4D (phosphodiesterase 4D)
- PCDH7 (protocadherin 7)
- NPAS2 (neuronal PAS domain protein 2)
- PICALM (phosphatidylinositol binding clathrin assembly protein)
- OSMR (oncostatin M receptor)
- LAMA4 (laminin subunit alpha 4)
- HMGA2 (high mobility group AT-hook 2)
- CMIP (c-Maf inducing protein)
- CATSPERB (catsper channel auxiliary subunit beta)
- ZC3HAV1 (zinc finger CCCH-type containing, antiviral 1)
- ITGA2 (integrin subunit alpha 2)
- MX2 (MX dynamin like GTPase 2)
- IGF2BP2 (insulin like growth factor 2 mRNA binding protein 2)
- EGFR (epidermal growth factor receptor)
- SLC12A2 (solute carrier family 12 member 2)
- TBL1XR1 (TBL1X/Y related 1)
- IFI27 (interferon alpha inducible protein 27)
- MYO1E (myosin IE)
- BRIP1 (BRCA1 interacting DNA helicase 1)
- HDAC9 (histone deacetylase 9)
- MRPS6 (mitochondrial ribosomal protein S6)
- DSG2 (desmoglein 2)
- MCU (mitochondrial calcium uniporter)
- INTS6 (integrator complex subunit 6)
- ISG15 (ISG15 ubiquitin like modifier)
- NHS (NHS actin remodeling regulator)
- STAT1 (signal transducer and activator of transcription 1)
- SVIL (supervillin)
- RCOR1 (REST corepressor 1)
- KYNU (kynureninase)
- NEDD4L (NEDD4 like E3 ubiquitin protein ligase)
- RSAD2 (radical S-adenosyl methionine domain containing 2)
- IGF1R (insulin like growth factor 1 receptor)
- BPTF (bromodomain PHD finger transcription factor)
- SERPINA1 (serpin family A member 1)
- PATJ (PATJ crumbs cell polarity complex component)
- SP100 (SP100 nuclear body protein)
- PCNX4 (pecanex 4)
- IFIT2 (interferon induced protein with tetratricopeptide repeats 2)
- NDRG1 (N-myc downstream regulated 1)
- DNAH11 (dynein axonemal heavy chain 11)
- NUMB (NUMB endocytic adaptor protein)
- BCAT1 (branched chain amino acid transaminase 1)
- ATXN1 (ataxin 1)
- TMC5 (transmembrane channel like 5)
- LARP4B (La ribonucleoprotein 4B)
- IFIT3 (interferon induced protein with tetratricopeptide repeats 3)
- ST8SIA6 (ST8 alpha-N-acetyl-neuraminide alpha-2,8-sialyltransferase 6)
- ARHGAP5 (Rho GTPase activating protein 5)
- UBASH3B (ubiquitin associated and SH3 domain containing B)
- FBXO11 (F-box protein 11)
- EGR1 (early growth response 1)
